# ARPC1B

Organism: Homo sapiens
Source: Harmonizome dataset LINCS L1000 CMAP CRISPR Knockout Consensus Signatures
Set type: gene perturbation
Association: gene-gene associations by differential expression of gene A following perturbation of gene B
Measurement: gene expression by L1000 assay

actin related protein 2/3 complex, subunit 1B, 41kDa. This gene encodes one of seven subunits of the human Arp2/3 protein complex. This subunit is a member of the SOP2 family of proteins and is most similar to the protein encoded by gene ARPC1A. The similarity between these two proteins suggests that they both may function as p41 subunit of the human Arp2/3 complex that has been implicated in the control of actin polymerization in cells. It is possible that the p41 subunit is involved in assembling and maintaining the structure of the Arp2/3 complex. Multiple versions of the p41 subunit may adapt the functions of the complex to different cell types or developmental stages. This protein also has a role in centrosomal homeostasis by being an activator and substrate of the Aurora A kinase. [provided by RefSeq, Mar 2011] (NCBI Entrez Gene Database, 10095)

Increased expression (250):
TLCD3A, CXCL14, POSTN, FABP4, THBS2, NFKBIE, DSP, SCGB2A2, FCGBP, GREM1, RFTN1, ADM, IFI27, CA12, GOLGA8H, KRT14, RELB, GALNT3, IKZF1, GNAS, CTSK, LTF, SPIB, SLC6A8, PLAUR,
CRIP1, MARCKSL1, KRT17, NTRK2, MMP9, SLC5A6, COL6A2, BAMBI, MS4A1, SPARC, BBOX1, IKBKE, PFKP, TNFRSF10B, LOXL2, AHNAK2, SERPINB5, TUBA1A, CALML5, SLC39A14, COL11A1, COL6A1, KRT5, SOX9, CCR7,
ZNF395, AUTS2, SCGB1D2, S100A7, TAP1, RGS16, DDX21, RUNX3, JAG1, ACKR3, KRT81, ADD3, PRAME, ECM1, KRT6A, ASPN, PODXL, GRB10, GRAMD2B, KCNJ16, LOX, USP36, CXADR, SAMD4A, SLC2A1,
PITX3, ALDH5A1, HLA-B, PIK3CD, RASSF2, RCAN1, HEY1, PLXNA1, XPNPEP1, QDPR, TOB1, GCH1, CDH1, SPATA20, SEMA5A, PIP, VOPP1, KCNJ2, ANGPTL4, NEBL, PLEKHB1, ENO2, DENND5A, KCNJ15, NT5E,
OXTR, CST7, TFF1, TKTL1, CHN1, MUC2, MARCKS, MXRA5, FGF1, KRT6B, TGFBR3, FAM162A, ADAM8, LGALS4, SDCBP, FARP1, CD83, AQP1, S100A10, VIM, ITGB4, RGS13, ATOX1, KLF11, TRIM22,
MX2, ITPKB, CYP26B1, FN1, CD81, TPP1, HLA-F, KBTBD11, SAT1, LXN, PARP8, RNF128, P4HA1, VEGFA, FABP5, TERT, IL6R, FABP7, PADI2, KRT16, COL7A1, PERP, NFKB1, ST3GAL1, SIRPA,
B4GALT4, MMP11, FLT3, COCH, LY75, FSTL1, DST, LINC00623, ARHGAP26, ATP6V0E2, IL1RN, OLFM4, DIAPH2, SLC4A4, CAPN3, PRODH, PLIN2, GPM6B, SLC39A8, CSTA, PROM1, TUBB2A, SELENOP, ALDH9A1, APOD,
SRPX, SLC20A1, TGFBI, PPFIBP2, ASPH, MSX1, MICAL1, HSPA6, MT1X, KLF4, ACKR4, ARNT2, IGFBP4, PAPSS2, SCGB2A1, ZFP36, SLC25A46, APOBEC3B, TNS3, TUFT1, CRABP1, SLCO4C1, CCL19, CAST, HTRA1,
MFAP5, SDC4, IFIH1, SH2B3, FEZ2, CRELD2, PPIF, SWAP70, PLOD2, XIC, TFEB, TOX, STK10, TRIM29, EN1, DDIT4, IRAG2, ATF3, IL17RB, CXCL5, KRT15, LYN, S100A8, SERPINE2, MTCL1,
SPG7, CLEC2B, LUZP1, DKFZP586I1420, CDKN1A, PLEKHA5, IRF7, PRR7, APBA2, COG2, ARHGEF40, PLCB4, CAPRIN2, FEZ1, ARMCX6, KRR1, MUC5B, YTHDF1, L1CAM, WFDC1, GAPDH, RHBDF2, NDRG1, TACSTD2, MUC5AC

Decreased expression (250):
RB1, CHP1, NEFH, ADI1, NPY, SIRT3, EIF5A, DHCR24, MS4A4A, GPX3, HOXB2, TMSB15A, PEG3, TGM2, CDC42, AGR2, ADGRL2, TBX2, C7, VSIG4, HPSE, ALDH1A1, DPYD, C1QA, TBC1D9,
ARID4A, SYT1, H1-0, GULP1, C1QB, GDE1, SPON1, APOA1, ORM1, DEPTOR, PLA2G2A, TM4SF1, DACH1, PALMD, TCF21, STMN2, AMOTL2, PHACTR2, RHOBTB3, PGC, FIS1, CD38, SNAP25, ALDH1A2, BEX1,
CDO1, ALOX15B, CITED2, NEAT1, ARG2, TNNT1, ACP3, HSD11B1, CRYM, EMP2, ENC1, P3H2, DCN, APOB, PTN, TARP, ALOX5, DCXR, POLE2, YAP1, CCP110, ENPP2, MFAP4, ACP5, NR2F2,
GABRE, CPM, POLE3, RER1, ABCB6, CRIP2, SC5D, HNRNPA0, PSAT1, WWC2, MPP1, RCBTB2, LGALS13, RNF167, IL1R1, SFRP4, HOXC6, HTR2B, STEAP1, KCNK3, CNN3, PRSS8, AKR1C2, COL4A3, FKBP14,
AOX1, AOPEP, SCNN1A, PIN1, PPP1CA, PSTPIP2, SAMSN1, VAMP8, AP1S1, PGD, CES1, CISH, TNS1, PLK2, UBE2M, RDH11, SGMS1, PRIM1, ESR1, ID4, MDFIC, SCD, DUSP5, MEAF6, RPRD1A,
NDP, FLRT3, STOM, RPA3, DYNLL1, IGF1, CSGALNACT1, EIF5, CYP2E1, ACTC1, REEP1, KLK11, CCNG2, CYP2C18, MPPED2, CRK, OIP5, SLIT2, TMPRSS2, CADPS2, LPAR6, MAD2L1, PAGE4, RAF1, RNF41,
ALB, CDS1, LCN2, APOA2, PSMA6, DAPK1, RIOK3, TSPAN6, ZKSCAN1, ARL4A, NR2F1, GPX1, CAV2, SPRY1, PPP4C, TSPAN31, TMOD3, RBFOX1, SPTBN1, FBP1, PLK1, OSMR, MSR1, BAD, COBLL1,
CDKN2C, KYAT3, TSPAN5, LGR4, TPM4, EHHADH, LIAS, H1-10, CYP2B6, SERPINB1, GPD1L, DBF4, ZNF589, GNB2, MMP2, MED28, THUMPD1, CALCRL, WWTR1, SEPTIN6, RAB3B, CFI, MAPKAPK5, EPAS1, HLA-DQA1,
ITGA4, KLK10, GUSBP3, GSTM3, KANK2, GDPD3, PTGIS, VPS72, CARHSP1, MIOS, COL14A1, TBL1X, YARS1, DES, SPIN1, CLDN1, LEPR, SPTSSA, MEX3D, TSPAN12, CSRP3, KAZN, MYH11, PSMB6, GGCX,
ERI2, ARPC1A, IL18, TNNC1, FBLN5, ANOS1, PENK, TIMM9, APOC3, PDGFRA, PRELP, GUCY1B1, CPA3, CD52, COLEC11, MPO, EHBP1L1, AK1, JUNB, AKR1B10, GTF2A2, TECR, LSM2, MTF2, YIPF5

Link: https://ncbi.nlm.nih.gov/gene/10095
